Organism: Rattus norvegicus
Source: Enrichr library DrugMatrix
Set type: genes differentially expressed in rat or human cells and tissues after a compound
Resource: https://ntp.niehs.nih.gov/drugmatrix/

Up-regulated or higher (322):
Abcb6, Abcc2, Acta2, Adsl, Afg3l2, Ak3, Akr1a1, Akr1c14, Akr7a3, Alas1, Anapc2, Aox1, Ap2m1, Apoa1, ARD1, Arg1, Arpin, Asic3, Tat, Atp5f1d, Atp5mc1, Atp5pb, Atp5po, Atp6v1f, Atp6v1h,
B3gnt7, Bag3, Banf1, Bcap31, Btf3, Bzw1, C1qbp, C8b, C9h2orf69, Cacybp, Capn15, Cavin3, Ccdc47, Ccng1, Cct2, Ces1c, CES5, Cfl1, Chordc1, Ciapin1, Cidea, Cisd3, Clu, Copa, Copb2,
Cope, Cops4, Cops6, Cox19, Creg1, Cstb, Ctsl, Cyb5a, Cyp2c11, Cyp2c22, Cyp2c6, Cyp3a18, Cyp3a23-3a1, Ddx1, Dhdds, Dhrs1, Dnaja2, Dnajc15, Dnajc3, Dnlz, Dohh, Dph3, Dpp4, Dpys, Dus1l,
Dusp2, Dynll1, Dynll2, Ebpl, Eef1b2, Eef1g, Eef2, Eif2s1, Eif2s2, Eif3g, Eif3h, Eif4a1, Epcam, Ephx1, Esd, Etf1, Fabp2, Fam98a, Fkbp1a, Fth1, Gadd45a, Gadd45gip1, Gars1, Gclc, Gclm,
Ghdc, Glod5, Gna15, Gpx2, Grin2c, Grpel1, Gsr, Gss, Gstm1, Gsta3, Gstp1, Haao, Herpud1, Hmga2, Hmgn1, Hmgn3, Hmox1, Hprt1, Hspa8, Hspb8, Hspe1, Ibsp, Ifrd1, Insig2, Ipo4, Irak1,
Jagn1, Katnbl1, Kcna2, Kti12, Leng9, Lgals8, Lrpprc, Lrrfip2, Lsr, Maml3, Map2k1, Mgat3, Mif, Mrfap1, Mrnip, Mrpl11, Mrpl17, Mrpl18, Mrpl32, Mrps35, Mrps5, Mrto4, Nap1l1, Ncln, Ndufa5,
Ndufaf8, Ndufb10, Ndufb7, Nedd8, Nherf1, Ninj1, Nit1, Nme1, Nme2, Nol3, Npm1, Nqo1, Nsa2, Nsmce1, Nsun2, Nudt7, Oas1k, Odc1, Orm1, Osbpl9, Osgin1, Ovca2, Pabir1, Paics, Pelo,
Perp, Pfdn1, Pgam1, Pgap6, Pgrmc1, Plaa, Pmm2, Pold4, Pon1, Ppa1, Ppm1f, Ppp2r1b, Prdx1, Prdx2, Prps1, Prpsap2, Psma1, Psma2, Psma4, Psma5, Psma6, Psmb2, Psmb3, Psmb4, Psmb7,
Psmc1, Psmc2, Psmc4, Psmc5, Psmd11, Psmd12, Psmd13, Psmd2, Psmd3, Psmd4, Psmd5, Psmd6, Psmd9, Psme1, Psme2, Psme4, Ptgr1, Ptpn7, Puf60, Rab5if, Rab6a, Rack1, Rad23b, Rai14, Ran,
Rbbp7, Rbis, Rbm25l1, Rbpms2, Reep6, Rex1bd, Rexo2, RGD1561181, RGD1563521, RGD1564906, Rheb, Rnf10, Rpl10a, Rpl18, Rpl23, Rpl29, Rpl32, Rpl6, Rps10, Rps11, Rps15, Rps17, Rps19, Rps20, Rps3a,
Rps5, Rps6, Rps8, Rpsa, Rrp7a, Rtcb, Samm50, Sars1, Sccpdh, Selenbp1, Serpini2, Shfl, Shmt2, Slc22a1, Slc22a18, Slc25a3, Slc3a2, Slc48a1, Slc7a12, Slc7a7, Smad5, Snrpel1, Snw1, Sod1, Sod2,
Spon2, Srm, Srxn1, Stbd1, Sult1e1, Sult2a1, Sumf2, Tacr1, Taldo1, Tbce, Tcp1, Timm13, Timm17a, Tln2, Tmem205, Tmem223, Tor1a, Tpsb2, Tpt1, Trnt1, Tsku, Ttc1, Tuba1b, Tubb4b, Tusc3,
Txn1, Ube2f, Ube2l6, Ubqln1, Ugdh, UGT1A6, Ugt2b15, Urah, Use1, Uso1, Usp14, Usp3, Usp5, Vdac3, Vmp1, Vom2r40, Vps51, Wdr18, Wdr45, Ywhag, Zwint

Down-regulated or lower (278):
Atp5mc3, Pkdcc, H1f0, Acss2, Serpina3n, C1qa, Apoa2, Acaa2, Etfb, Pah, Acsl3, Lrp1, Srsf11, Itih4, Abi1, Alcam, C1s, Adtrp, Pdia3, Atp5f1a, Slc27a2, Mcee, Gc, F10, Pck1,
C3, Aadat, Cxxc5, Lamtor2, Gjb1, Gamt, Fcgrt, Hp, Abcc6, Hsd17b10, Rpl10, Kynu, Prdx4, Zfand6, Ltap1, Hao2, Rdh11, Amfr, Ldhal1, Serpina3c, Lamp2, Rarres2, Fads2, Acads, Fdft1,
Prodh2, Asgr1, C4bpa, Stt3b, Tmem256, Comt, Echdc1, Pgrmc2, Ddc, Itih3, Cela1, G0s2, Slc6a13, Pccb, Clpx, Tmed9, Acsl4, Vegfa, Avpr1a, Grhpr, Upb1, Rcl1, Nt5e, Aldh3a2, Cyp7a1,
Ppp1r3c, Tram1, Gck, Glyatl2, Tm4sf4, Mvk, RT1-Da, Carhsp1, Cxcl12, Ankrd13c, Aldh6a1, Zfp36l1, RGD1565157, Sult1a1, Klkb1, Fcna, Apoe, Tspan12, Selenof, Abcb11, Serping1, Rida, Scp2, Gk, Echs1,
Echdc2, Lypla1, Dhtkd1, Vkorc1, Rab29, Ehhadh, Apcs, Nr1h4, Cpb2, Slc25a30, Mat1a, Acaa1b, Fabp7, Fads1, Hsd17b6, Serpina11, Nsdhl, Cd302, Pnrc1, Vtn, Plpp3, Ndufb5, Cth, Serpina3m, Gusb,
Pon2, C2, Pfkfb1, Dram2, Serpina10, Htra1, Amacr, Ugp2, Map2k5, Pdia5, Msmo1, G6pc1, Acadm, Serpind1, Cdo1, Znrf1, Ldha, Tmem176a, P4hb, Slco2b1, Prelid1, Cpn1, Nrep, Mgst1, Apoa5,
Retsat, Cdc50a, Sdf2l1, Adh1c, Pyroxd2, Ahcy, Bckdhb, Notch2, Lcat, Rnls, C4bpb, Gnmt, Azgp1, Cyp17a1, Nlgn2, Tsc22d1, Coq3, Serp1, Glul, Cox7b, Mrpl15, Rbp1, Dgat2, Gucy1b2, Pmvk,
Slc10a1, Macrod1, Fmo5, Alb, Acsl1, Cd74, Lipc, Hadh, Baat, Nit2, Crot, As3mt, C9, Smim14, Gckr, Ctsc, Tyrobp, Reln, Cyp1a2, LOC120101643, Pxmp2, Mgat4b, Anapc11, Pts, Dpyd,
Igfbp3, Cyp2e1, Ei24, Nudt4, Alad, Mtarc1, Isca2, Cp, Slc66a2, Maob, Cisd1, Manf, C13h1orf115, Lhpp, Tmem97, Ebp, St3gal6, Fmo1, Yipf1, Srd5a1, Spp2, Idi1, Cyp51, Cmbl, Acat1,
Fasn, Acox1, Depp1, Slc38a3, SULT1C1, Acly, Selenop, Nfe2l2, Slc19a2, Asgr2, Icam1, Ccl6, Wfdc2, Ang, Ca3, Calm2, Mtarc2, Fbp1, Prph, Sc5d, Col18a1, Sigmar1, Mag, Csad, Npc2,
Tmed7, Aadac, Nnt, Fetub, Pdia4, HSD3B, Dcxr, Otc, Pemt, Slc25a25, Apoc1, Hmgcs1, Rnase4, Ftcd, Prodh1, Slc22a7, Fabp1, Mvd, Mpc1, Ephx2, Hacl1, Ndufa3, Fgb, Pigr, Canx,
Dio1, Plg, Rab11a

Set: Mifepristone-300 mg/kg in Corn Oil-Rat-Liver-1d
